# Pitavastatin (Calcium)_SW 900

Organism: Homo sapiens
Source: Harmonizome dataset Tahoe Therapeutics Tahoe 100M Perturbation Atlas
Set type: drug perturbation
Association: gene-drug perturbation associations by differential expression of gene following drug perturbation
Measurement: gene expression by RNA-seq

Pitavastatin (Calcium) perturbation in SW 900 cell line (Tahoe Therapeutics)

Increased expression (100):
- CD109 (CD109 molecule)
- CXCL8 (C-X-C motif chemokine ligand 8)
- MYH9 (myosin heavy chain 9)
- EPS8 (EGFR pathway substrate 8, signaling adaptor)
- HSP90AB1 (heat shock protein 90 alpha family class B member 1)
- SPTBN1 (spectrin beta, non-erythrocytic 1)
- NPM1 (nucleophosmin 1)
- ATP2B4 (ATPase plasma membrane Ca2+ transporting 4)
- DST (dystonin)
- SOD2 (superoxide dismutase 2)
- GBE1 (1,4-alpha-glucan branching enzyme 1)
- ABCA1 (ATP binding cassette subfamily A member 1)
- PPP1R15A (protein phosphatase 1 regulatory subunit 15A)
- TXNRD1 (thioredoxin reductase 1)
- UBE2H (ubiquitin conjugating enzyme E2 H)
- RNF145 (ring finger protein 145)
- MAP4K5 (mitogen-activated protein kinase kinase kinase kinase 5)
- HILPDA (hypoxia inducible lipid droplet associated)
- HIF1A (hypoxia inducible factor 1 subunit alpha)
- WAC (WW domain containing adaptor with coiled-coil)
- UBA6 (ubiquitin like modifier activating enzyme 6)
- UGCG (UDP-glucose ceramide glucosyltransferase)
- ARRDC3 (arrestin domain containing 3)
- HSPA8 (heat shock protein family A (Hsp70) member 8)
- FNDC3B (fibronectin type III domain containing 3B)
- JAK1 (Janus kinase 1)
- LHFPL2 (LHFPL tetraspan subfamily member 2)
- USP12 (ubiquitin specific peptidase 12)
- GPRC5A (G protein-coupled receptor class C group 5 member A)
- RPS6 (ribosomal protein S6)
- PALM2AKAP2 (PALM2 and AKAP2 fusion)
- TRIO (trio Rho guanine nucleotide exchange factor)
- HNRNPA1 (heterogeneous nuclear ribonucleoprotein A1)
- DHX15 (DEAH-box helicase 15)
- ANKRD36C (ankyrin repeat domain 36C)
- FMN1 (formin 1)
- RPS12 (ribosomal protein S12)
- DIAPH3 (diaphanous related formin 3)
- SRRM2 (serine/arginine repetitive matrix 2)
- AHR (aryl hydrocarbon receptor)
- HDGF (heparin binding growth factor)
- XPO1 (exportin 1)
- YWHAQ (tyrosine 3-monooxygenase/tryptophan 5-monooxygenase activation protein theta)
- ESYT2 (extended synaptotagmin 2)
- WDR43 (WD repeat domain 43)
- RNASE1 (ribonuclease A family member 1, pancreatic)
- EZR (ezrin)
- YWHAG (tyrosine 3-monooxygenase/tryptophan 5-monooxygenase activation protein gamma)
- RPL13A (ribosomal protein L13a)
- RPS19 (ribosomal protein S19)
- RPL3 (ribosomal protein L3)
- TNIP1 (TNFAIP3 interacting protein 1)
- JARID2 (jumonji and AT-rich interaction domain containing 2)
- RAB18 (RAB18, member RAS oncogene family)
- FHIP1A (FHF complex subunit HOOK interacting protein 1A)
- HELZ (helicase with zinc finger)
- RHOB (ras homolog family member B)
- ATL2 (atlastin GTPase 2)
- KCNK1 (potassium two pore domain channel subfamily K member 1)
- RTN4 (reticulon 4)
- ELF3 (E74 like ETS transcription factor 3)
- MAP3K4 (mitogen-activated protein kinase kinase kinase 4)
- PUM2 (pumilio RNA binding family member 2)
- PPP2R2A (protein phosphatase 2 regulatory subunit Balpha)
- CD44 (CD44 molecule (IN blood group))
- SMURF1 (SMAD specific E3 ubiquitin protein ligase 1)
- TENT2 (terminal nucleotidyltransferase 2)
- NEK7 (NIMA related kinase 7)
- UBTD2 (ubiquitin domain containing 2)
- SNX13 (sorting nexin 13)
- PELI1 (pellino E3 ubiquitin protein ligase 1)
- SPAG9 (sperm associated antigen 9)
- RFFL (ring finger and FYVE like domain containing E3 ubiquitin protein ligase)
- ZBTB10 (zinc finger and BTB domain containing 10)
- KDM1A (lysine demethylase 1A)
- USP9X (ubiquitin specific peptidase 9 X-linked)
- LRRFIP2 (LRR binding FLII interacting protein 2)
- ADAM17 (ADAM metallopeptidase domain 17)
- SYNE2 (spectrin repeat containing nuclear envelope protein 2)
- INSIG1 (insulin induced gene 1)
- AVL9 (AVL9 cell migration associated)
- FAM13A (family with sequence similarity 13 member A)
- USP3 (ubiquitin specific peptidase 3)
- OSBPL3 (oxysterol binding protein like 3)
- GPBP1 (GC-rich promoter binding protein 1)
- NRAS (NRAS proto-oncogene, GTPase)
- FOSL2 (FOS like 2, AP-1 transcription factor subunit)
- RAB8B (RAB8B, member RAS oncogene family)
- GRB10 (growth factor receptor bound protein 10)
- SINHCAF (SIN3-HDAC complex associated factor)
- VRK2 (VRK serine/threonine kinase 2)
- NAP1L1 (nucleosome assembly protein 1 like 1)
- PCMTD1 (protein-L-isoaspartate (D-aspartate) O-methyltransferase domain containing 1)
- RPL12 (ribosomal protein L12)
- RAD23B (RAD23 nucleotide excision repair protein B)
- ABI1 (abl interactor 1)
- GAREM1 (GRB2 associated regulator of MAPK1 subtype 1)
- HSPD1 (heat shock protein family D (Hsp60) member 1)
- PICALM (phosphatidylinositol binding clathrin assembly protein)
- ABTB2 (ankyrin repeat and BTB domain containing 2)

Decreased expression (100):
- FN1 (fibronectin 1)
- NRG1 (neuregulin 1)
- GAPDH (glyceraldehyde-3-phosphate dehydrogenase)
- HMGA2 (high mobility group AT-hook 2)
- ITGA1 (integrin subunit alpha 1)
- ASPH (aspartate beta-hydroxylase)
- DCBLD2 (discoidin, CUB and LCCL domain containing 2)
- HSP90B1 (heat shock protein 90 beta family member 1)
- GLIS3 (GLIS family zinc finger 3)
- EFNA5 (ephrin A5)
- TMEM156 (transmembrane protein 156)
- SQSTM1 (sequestosome 1)
- ITGA2 (integrin subunit alpha 2)
- PTGS2 (prostaglandin-endoperoxide synthase 2)
- P4HB (prolyl 4-hydroxylase subunit beta)
- VCL (vinculin)
- CYP1B1 (cytochrome P450 family 1 subfamily B member 1)
- NRP1 (neuropilin 1)
- CANX (calnexin)
- HLA-B (major histocompatibility complex, class I, B)
- SYT1 (synaptotagmin 1)
- PHLDA1 (pleckstrin homology like domain family A member 1)
- OSMR (oncostatin M receptor)
- AKAP12 (A-kinase anchoring protein 12)
- LIMCH1 (LIM and calponin homology domains 1)
- PDE4D (phosphodiesterase 4D)
- CDH11 (cadherin 11)
- ETV1 (ETS variant transcription factor 1)
- IFI27 (interferon alpha inducible protein 27)
- UBC (ubiquitin C)
- NRIP1 (nuclear receptor interacting protein 1)
- ZBTB20 (zinc finger and BTB domain containing 20)
- RAI14 (retinoic acid induced 14)
- TAS2R14 (taste 2 receptor member 14)
- AGAP1 (ArfGAP with GTPase domain, ankyrin repeat and PH domain 1)
- PLCB1 (phospholipase C beta 1)
- IFI16 (interferon gamma inducible protein 16)
- STC2 (stanniocalcin 2)
- HPCAL1 (hippocalcin like 1)
- KLHL5 (kelch like family member 5)
- LOC102724023 (glutamine amidotransferase class 1 domain containing 3B)
- ACTG1 (actin gamma 1)
- KCNQ5 (potassium voltage-gated channel subfamily Q member 5)
- AEBP2 (AE binding protein 2)
- ITGA3 (integrin subunit alpha 3)
- ATP2B1 (ATPase plasma membrane Ca2+ transporting 1)
- APBB2 (amyloid beta precursor protein binding family B member 2)
- TMSB4X (thymosin beta 4 X-linked)
- MAP3K5 (mitogen-activated protein kinase kinase kinase 5)
- DUSP6 (dual specificity phosphatase 6)
- SMYD3 (SET and MYND domain containing 3)
- ERRFI1 (ERBB receptor feedback inhibitor 1)
- CALU (calumenin)
- BICD1 (BICD cargo adaptor 1)
- WWTR1 (WW domain containing transcription regulator 1)
- TSC22D1 (TSC22 domain family member 1)
- TOP1 (DNA topoisomerase I)
- MBD5 (methyl-CpG binding domain protein 5)
- MAML2 (mastermind like transcriptional coactivator 2)
- CDCP1 (CUB domain containing protein 1)
- ENO1 (enolase 1)
- KCNMA1 (potassium calcium-activated channel subfamily M alpha 1)
- CNIH3 (cornichon family AMPA receptor auxiliary protein 3)
- FTH1 (ferritin heavy chain 1)
- TPT1 (tumor protein, translationally-controlled 1)
- HIPK2 (homeodomain interacting protein kinase 2)
- FAM20C (FAM20C golgi associated secretory pathway kinase)
- PTMA (prothymosin alpha)
- VEGFC (vascular endothelial growth factor C)
- PELO (pelota mRNA surveillance and ribosome rescue factor)
- POTEF (POTE ankyrin domain family member F)
- TMSB10 (thymosin beta 10)
- SHB (SH2 domain containing adaptor protein B)
- LOXL2 (lysyl oxidase like 2)
- NAV1 (neuron navigator 1)
- TGFA (transforming growth factor alpha)
- ARHGAP35 (Rho GTPase activating protein 35)
- ST3GAL1 (ST3 beta-galactoside alpha-2,3-sialyltransferase 1)
- P4HA1 (prolyl 4-hydroxylase subunit alpha 1)
- SEPTIN9 (septin 9)
- IMMP2L (inner mitochondrial membrane peptidase subunit 2)
- SOX4 (SRY-box transcription factor 4)
- PRH1 (proline rich protein HaeIII subfamily 1)
- SFTPA2 (surfactant protein A2)
- DHRS3 (dehydrogenase/reductase 3)
- SFRP1 (secreted frizzled related protein 1)
- PLOD2 (procollagen-lysine,2-oxoglutarate 5-dioxygenase 2)
- S100A6 (S100 calcium binding protein A6)
- TBC1D22A (TBC1 domain family member 22A)
- POLR2A (RNA polymerase II subunit A)
- RAD51B (RAD51 paralog B)
- SCD (stearoyl-CoA desaturase)
- IFI6 (interferon alpha inducible protein 6)
- FNDC3A (fibronectin type III domain containing 3A)
- NDRG1 (N-myc downstream regulated 1)
- ZFP36L1 (ZFP36 like 1 zinc finger CCCH-type)
- ABCC3 (ATP binding cassette subfamily C member 3)
- KDM4C (lysine demethylase 4C)
- SMAD3 (SMAD family member 3)
- TBC1D8 (TBC1 domain family member 8)
